rosiglitazone-2693
Homo sapiens, Harmonizome dataset CMAP Signatures of Differentially Expressed Genes for Small Molecules

Set type: small molecule perturbation
Association: gene-small molecule associations by differential expression of gene following small molecule perturbation
Measurement: gene expression by microarray

Increased expression (99):
FOXC1, HOXB3, PIGL, PHLDA1, HROB, A1CF, STAG3L4, IRF2BP1, UBE2I, EFNB2, FBXO40, TRD, TSKU, AGFG1, UPF3A, PGAP3, VSIG10, SORBS2, SNX13, MAOA, IGL, MTUS1, DHRS7, FGF21, FHL1,
PPIA, NPR1, IFT122, KRIT1, RANBP1, RBM42, COQ8B, SIRT4, AQP9, SMC1A, PAPPA2, NUDT18, PARP3, SRD5A2, MXD1, TRAPPC9, RXRB, MRPL20, HES1, SLC38A7, GAL, CD36, PLA2G4C, HOXB5, TCF7L1,
THBD, FAIM2, SP1, GPM6B, EHD1, ARSB, HOXA10, BLZF1, SCARB1, OR7E47P, HOXA11, OPRPN, OGFR, POU2F2, STC1, NR1H3, NIPAL2, KCTD20, FGF4, BNIP1, BRF1, ZNF225, GNG7, KANSL1L, PLIN2,
FKBP8, BORCS6, FLOT1, LBX1, DOP1A, ENC1, GRIK2, RAB11FIP5, GPATCH4, BMP7, DCN, ING2, EMC3, CCN3, TRPS1, GOSR2, AP4S1, HRH4, ARID4B, ZNF34, SGMS1, ABTB2, PIK3IP1, WIF1

Decreased expression (95):
CDON, ZNF408, ROBO3, SYTL2, DNM3, LIME1, TRMT9B, IDI2-AS1, PCBP4, TMEM212, FZD4, PPP1R3C, ZNF177, GPRC5C, ASB7, MTSS2, ADAMTS5, CGA, RHBDF2, CHRNA9, GPR3, CDHR2, TRPV1, TUFT1, APOC4,
PKD2L2, IQCC, DPEP2, LOC729164, FARP2, CYP39A1, MBL1P, CASS4, GATA6, PLA2G7, PBOV1, IBSP, H2BC9, JAM3, TPM3, KHDRBS2, CABP2, CLIP2, RNF126P1, OLR1, EXO5, SPON2, KLHL36, CNN1, PRSS53,
MMP9, WDR25, FOXN2, DSPP, CIDEC, SLC16A6, CFP, TNS2, ZNF219, USP5, MX2, ZNF711, SCAI, ARMCX4, IQSEC2, SYNPO2L, BTF3P12, ELP6, ELAC1, CCDC106, TRPC5, PRF1, ARHGEF38, ZNF85, ZNF669,
DBH, TNFRSF8, RUSC2, CD79B, KRT20, STAG3, SLC2A8, ADGB, ZNF428, TONSL, STAT5A, CCDC92, MIR22HG, FLJ21369, CBR3, ZNF749, MNX1, SLC5A2, H2AC14, CX3CR1
